BRD-K42918627_GSK-2126458_HT29_24_h_0.04_um
Homo sapiens, Harmonizome dataset LINCS L1000 CMAP Signatures of Differentially Expressed Genes for Small Molecules

Set type: small molecule perturbation
Association: gene-small molecule associations by differential expression of gene following small molecule perturbation
Measurement: gene expression by L1000 assay

Increased expression (76):
RPS4Y1, CEACAM6, VAT1, PSMB8, BTG1, AKR1C3, NMRK1, AGR2, FXYD3, NFE2L1, SEL1L3, TSPAN13, GUSBP3, ABCC3, GLS, MVP, TNFSF10, WIPI1, ANKRD36B, FABP4, ORAI3, CRISP3, BCAS1, ISG20, ISG15,
ANK3, DYNLT3, DDX17, WDTC1, CYFIP2, DDX3Y, NBR1, MACF1, SYT17, MOAP1, ERBB2, PLCB4, FOXO4, 1060P11.3, HBB, MAGEA3, APOD, LOC100272216, ATP9A, PNRC1, DUSP1, MARCKS, CD55, EDN1, GPR137B,
WIF1, IGBP1, EIF1AY, YPEL5, HSD17B11, SPATA20, SLC26A2, TOX3, SNX11, RAP1GAP, TFF3, GSN, RABAC1, ARMCX1, SOX4, IDS, HLA-E, ERBB3, PIK3IP1, GOLGA8H, TXNIP, GOLGA8A, PTEN, BEX4, GATA2,
CCNG2

Decreased expression (72):
CCNA2, PBK, BIRC5, HMGB2, MCM10, LTF, CEP57, RFC3, MELK, YKT6, CHEK2, CEP55, SOX9, RANBP1, DTL, RFC2, GGCT, MYBL2, EZH2, RTN1, TPX2, FOSL1, EIF5A, ACAT2, HPRT1,
SHCBP1, UBE2C, SMC1A, FEN1, RRM2, NCAPG2, PON3, CPE, HSPA14, GJA1, MMP9, NUP85, DBF4, ZWINT, TOP2A, RAB20, HAT1, GINS1, GINS2, EREG, APOA1, NEK2, UBE2S, MCM4, MRTO4,
CENPU, GLIPR1, MAD2L1, RRM1, RPIA, CDC6, SRM, ZDHHC6, LBR, AMMECR1, FKBP5, ATAD2, GABRP, TFRC, MMP12, CDC20, PRC1, LMNB1, HSPA4L, CDK1, ODC1, MYBPC1
